# Neuregulin Severity Hypomyelination Neuropathy GSE101808 3

Organism: Mus musculus
Source: Enrichr library RNAseq Automatic GEO Signatures Mouse
Set type: genes differentially expressed between conditions of a GEO RNA-seq study

Up-regulated or higher (250):
Nos1, Retnlg, Crispld2, Pla2g4b, Wif1, Lrp11, Plekhg1, Pdzk1, Plppr5, Tmem144, Gm4202, Cldn1, Tmprss7, Galnt6, Lctl, Sptbn5, Slc4a7, Actn3, Slc6a20a, Cacnb3, P3h2, Gas2, Sema3g, Fbxo16, Omg,
Lgmn, Vstm4, Tm6sf1, Chrm1, Them5, Kcnj10, Plek, Cacng3, Steap4, P2ry13, Tpra1, Fntb, Rmdn2, Slc22a2, Pmp2, Ppp1ccb, Wdr72, Thbs2, Dab2ip, Gm14445, Dscaml1, Cnmd, Gcnt4, Apba2, Igsf10,
Ankrd63, Havcr2, Mocos, Nkd2, Tmem179, Tbc1d9, Klrb1c, Cyb5r2, Rgs16, Msln, Vtcn1, Olfml2a, Trim2, Ripply2, Ric3, Cdhr1, Cx3cr1, Plk5, Hook1, Etnppl, Kpna2-ps, Kcns3, H2-DMb2, Timp1, Arl4c,
Crlf1, Corin, Col9a2, Hmga2, Shh, Btc, Fgl2, Klhl13, Syt9, Gm6039, Snap91, Elavl2, Gm6644, Scn8a, Ms4a7, P2ry12, Sncaip, Ncf2, Gm6682, Itga2, Pla2g7, Adamts18, AC139131.1, Atp4b, Ankub1,
Adamtsl1, Cdh3, Kcns1, Erbb4, Cabcoco1, Grid2, Frzb, Enpp2, Slc22a3, Pin4-ps, Klk8, B3gat1, Gpr85, Megf10, Pou3f2, Tfpi, Dchs2, Col23a1, Ntng2, Scube1, Npl, Ntn4, Spp1, Malrd1, Ly9,
Serpine2, Klrb1a, Ctss, Wfdc18, Gm4204, Ptpru, Hmga1b, Adgrb1, Acot7, Cndp1, Ptgfr, Clec5a, Sybu, Lpxn, Gm9923, Prss35, Nebl, Tnfaip2, Tnnt2, Adamts6, Otop1, Tnc, Ndp, Snx16, Cpq,
Gpr34, Cyp1b1, Hpgds, Gm2539, Neto2, Chi3l1, Epyc, Myrfl, Cxcl10, Pik3cg, Ang4, Lrrtm2, Il17b, Serpinb6b, Zdhhc2, Cyp4b1, Prkg2, Adcy2, C3ar1, Rims1, Akr1b1, Slc12a2, B3galt5, Cxcl14, Tenm1,
Fcrl2, Sgms1, Dusp4, Ttc12, Gm15801, Ugt1a6b, Cyp4f14, Ednrb, Ndst3, Jmjd7, Cd38, Nrg1, Ereg, Traf1, Ccr3, Best3, Serpind1, Ppfibp2, Nxf7, Lum, Sowahb, Rps13-ps2, Arhgap27, Parm1, Zfp385b,
Crym, Stat1, Tmem117, Fhod3, Pde11a, Cdh6, Adamts13, Ucn2, Veph1, Gm9847, Lix1, Slc68a2, Ctse, Trem2, Cyp46a1, Emid1, Nr1h4, Dpp6, Hapln2, Itgbl1, Fancd2, Cd24a, Piwil4, Gm8783, Xlr3a,
Slc7a4, Dlgap1, Egr1, Ephb1, Gpc5, Cyp2j13, Kcnk2, Xlr3b, Acss3, Prkca, Hmgb3, Fetub, Zeb1, Gria2, Me1, Tmem132c, Pter, Rab15, Cybb, Hexb, Mpeg1, Glrb, Egfl8, Col24a1, C1ql3

Down-regulated or lower (250):
Ogdhl, Lman1l, Prph, Cnp, Eya4, Myh4, Tmem229a, Tnni2, Cyp39a1, Srd5a1, Dpysl5, Lmx1b, Tjp2, Cplx1, Arhgef16, Rapgef4, P4ha1, Mt2, Kdr, Rab11fip4, Tmpo, Actc1, Cplx3, Cdkl2, Tgtp1,
Cfap97d2, Spock3, Myoz1, Tnk2, Aldoc, Edil3, Kcnq5, Apba1, Nefh, Pllp, Eno2, Rassf4, Fam131b, Kcnn2, Vmn1r-ps128, Efcc1, Mpz, Metrn, Pcyt2, Ttyh1, GM15440, Gm12993, Gm10046, Acot11, Slitrk5,
Art3, Gm5622, Hif3a, Tgtp2, Tubb4a, Nefm, Phospho1, Sema3f, Gm9761, Chst1, Tead4, Zfp970, Fads6, Adcy1, Trak2, Ulk3, Tspan18, Iigp1, Gm14411, Eva1c, Sh3gl3, Auts2, Cracd, Nat8l, Pvalb,
Amotl2, Gpm6a, Wscd2, Rph3a, Rtn4r, Sack1f, Idi1, Chst3, Gata2, Mrps12, Myrip, Akap6, Kif5c, Saxo6, St8sia5, Hba-a1, Sbspon, Adam22, Masp1, Aldh1a7, Mal, Shroom1, Klhl31, Fxyd7, Tnfaip8l1,
Galnt17, Entpd3, Scg5, Kif5a, Ckm, Eef1a2, Mmp17, Mobp, Gcnt2, Galnt16, Adamts20, Camk2b, Cbx2, Gabrb3, Ppp1r26, Tll1, Tmcc2, Alad, Tead3, Cacna1a, Bcl2l1, Slc9a3, Crabp1, Ehbp1, Tcim,
Sertad1, Smarcd3, Aldh1a1, Trdn, Tnnc2, Prkcq, Spint1, RP24-235C16.2, Tecrl, Gm20518, Ank3, Lgi1, Spire2, Arvcf, Gm3696, Rhbdf2, Fads2, Grb14, Abca7, Srl, Bean1, Dnah9, Npy6r, Celf5, Mylpf,
Cntn1, Dennd5b, Acsbg1, Fgf11, Peli3, Lyve1, Sec14l5, Catsperz, Xkr4, Esr2, Sult1a1, Slc1a2, Ccdc42, Anln, Mapk8ip2, Gm19066, Synpr, Alas2, Mcf2l, Slc10a4-ps, Syp, Gm6158, Sowahc, Plekha4, Cxcl11,
Ppfia3, Mmd2, Plce1, Impa2, Radx, Tmod2, Fbxo2, Ccer2, Slc7a2, Sv2c, Cnn2, Mt1, Vgll3, Duoxa1, Fbxl16, Ube2ql1, Hip1r, Epha5, Nlgn1, Slc6a8, Met, Gatm, Rpl17-ps8, Ppp1r1b, 1700113H08Rik,
Wnk2, Pold2, Lrrtm4, Fa2h, Faah, Rasgef1c, Mpdz, Rtl5, Sostdc1, Rps12-ps9, Insig1, Kcnk1, Ttll6, Kcnk5, Hecw2, Tmem38a, Zmat4, Aatk, Zswim5, Fkbp5, Fam131a, Plcb4, Stmn3, Neb, Sema3e, Mfsd2a,
Calcoco2, Tmem150c, Plscr2, Dagla, Acta1, Snta1, Arxes1, Nphp4, Gm5620, Smoc1, Mmp28, Dusp8, Magix, Nr2f1, Tbc1d5, Angpt2, Npcd, Dnaja4, Napepld, Nfkbib, Arhgef26, Ctxn3, Tekt5, Myot

Study: GSE101808
